# Forodesine

Organism: Homo sapiens
Source: Enrichr library Proteomics Drug Atlas 2023
Set type: proteins whose abundance changes after treatment with a compound
Resource: https://www.nature.com/articles/s41587-022-01539-0

Up-regulated or higher (148):
DEDD, HAUS7, MUC16, PUS10, ZFP37, ACD, UBE2B, MATR3, ZNF48, MAX, SPCS3, HPCAL4, TRAPPC2, JMJD8, TFAP4, FBXO44, TMOD1, ATXN1L, PDK1, CCDC77, AGTPBP1, FOXC1, ORC3, PITX1, CSTF2,
VWA3B, SLC9D1, SLC25A33, POLK, RNF7, ARL14EPL, COBL, ZNF114, KLHL15, SNRNP35, IL13RA1, ANKRD40, UNKL, MAP3K20, PDE3B, PHLPP1, ZBTB43, VWA5A, UBAP1, ARG2, MT1X, SNRPF, NDEL1, AMOTL1, JDP2,
UBXN2B, S100A5, RGN, ING2, PXMP2, DNAJC5, HES1, RNF166, CEP152, SP2, KIF21B, VMA21, RBP1, MAIP1, CENPP, DAD1, SLC6A9, VASN, VEZF1, ALPK3, BTG3, PLAUR, MAT1A, UQCR10, KAT5,
WDSUB1, COL7A1, TRIB1, COX6B1, ZNF551, TCF3, PLEKHA2, ARHGEF6, ZNF689, RFXAP, IGFN1, PRDM4, SENP7, PLXNB1, ANKRD52, YBX3, ZNF670, MMP14, FANCE, KLHL13, PPP2R3C, TIMM23B, ERVMER34-1, CUEDC2, MRPL18,
ZNF28, MYCBP, C2CD2L, RPS25, KDELR1, LRP11, TECPR2, STX1A, RNF138, TOMM40L, MSH5, TUBAL3, PEG10, STARD13, MYL9, ELF4, ADGRG6, RGS12, MGRN1, CCDC117, TMEM192, DDX60L, MICAL2, TOM1L2, POLR2M,
ZFP1, LAMA5, SAXO6, SDC4, ITPRIPL1, FEM1A, MED18, ZNF264, BRD8, ZNF346, TMEM41B, ELOC, POLR3K, USP42, ABCA13, NMU, ENO1, PPIE, ZBTB47, ABRACL, STK16, LARGE2, CAPZB

Down-regulated or lower (141):
ABAT, ABHD4, ACOT8, ACTN4, AMDHD1, ANKIB1, ANKRD39, ANKRD50, AP5Z1, ARHGEF10L, ARHGEF5, ARSB, AZGP1, B2M, B3GALT6, B4GALNT1, BRCC3, CASP4, CCSER2, CEP290, CRADD, CRIP1, CTSB, CTSV, DCAF6,
DLG1, DNLZ, DPP4, DPP8, DUSP4, DUSP7, DYNC2LI1, EIF4G1, FAM241B, FBXL2, FKBP1A, GNPTG, GPAM, GPRC5C, GSS, HAL, HBS1L, HGH1, HLA-C, HMGB2, HMGN4, HMOX1, HNRNPA1, HNRNPA2B1, HNRNPA3,
HRH1, IMMT, IQGAP2, JUN, KCTD5, KIAA0753, KLC1, KLHDC8B, KLHL9, LAMTOR3, LRP5, LRRC58, LSM12, LSM7, LYRM4, MAD2L2, MANEAL, MCRIP1, MRM1, MSX1, MTF1, MTMR3, NAPEPLD, NEK4, NFIL3,
NOL12, NPHP3, PACSIN1, PAFAH1B2, PCTP, PIK3AP1, PIP4K2C, PIP5K1C, PLEC, PLPP6, POMT1, PPP2R3A, PRKX, PTDSS1, PXDN, QTRT1, RAB14, RAB19, RAC3, RBM41, RCOR2, RHOQ, RNF185, RPL26, RWDD1,
SASH1, SCLT1, SCMH1, SEC14L1, SEC61A1, SERPINE2, SET, SLC2A4RG, SLC31A1, SLC39A8, SLC45A1, SMOX, SPCS1, SPG21, SPRED2, TAB3, TATDN2, TCP11L1, TET3, TMEM14C, TRAFD1, TRERF1, TRIM62, TSN, TTC39A,
TWF1, UBIAD1, UQCRQ, USP30, XBP1, YBEY, YBX3, ZNF185, ZNF354B, ZNF587, ZNF627, ZNF654, ZNF691, ZNF721, ZNF92, ZSCAN21
